Organism: Homo sapiens
Source: Enrichr library LINCS L1000 Chem Pert
Set type: genes differentially expressed after treatment with a drug or compound
Resource: https://clue.io/

Up-regulated or higher (64):
- AEBP1 (AE binding protein 1)
- ALDH1A3 (aldehyde dehydrogenase 1 family member A3)
- ANO1 (anoctamin 1)
- BST2 (bone marrow stromal cell antigen 2)
- C2CD2 (C2 calcium dependent domain containing 2)
- CD59 (CD59 molecule (CD59 blood group))
- CD9 (CD9 molecule)
- CDC42 (cell division cycle 42)
- CETN2 (centrin 2)
- CHMP6 (charged multivesicular body protein 6)
- CHN1 (chimerin 1)
- COL1A2 (collagen type I alpha 2 chain)
- COL3A1 (collagen type III alpha 1 chain)
- COL6A1 (collagen type VI alpha 1 chain)
- COL9A3 (collagen type IX alpha 3 chain)
- CXCL8 (C-X-C motif chemokine ligand 8)
- DSG2 (desmoglein 2)
- DUSP1 (dual specificity phosphatase 1)
- EIF2S3 (eukaryotic translation initiation factor 2 subunit gamma)
- EIF5A (eukaryotic translation initiation factor 5A)
- ENO1 (enolase 1)
- ENOSF1 (enolase superfamily member 1)
- EPCAM (epithelial cell adhesion molecule)
- ERAP1 (endoplasmic reticulum aminopeptidase 1)
- FAM50A (family with sequence similarity 50 member A)
- FOS (Fos proto-oncogene, AP-1 transcription factor subunit)
- GRB10 (growth factor receptor bound protein 10)
- IFI6 (interferon alpha inducible protein 6)
- IGFBP2 (insulin like growth factor binding protein 2)
- IMPA2 (inositol monophosphatase 2)
- ISG15 (ISG15 ubiquitin like modifier)
- KIF5C (kinesin family member 5C)
- LAGE3 (L antigen family member 3)
- LAPTM4B (lysosomal protein transmembrane 4 beta)
- LTBP3 (latent transforming growth factor beta binding protein 3)
- MAGEA12 (MAGE family member A12)
- MAGEA3 (MAGE family member A3)
- MAGEA6 (MAGE family member A6)
- MAOA (monoamine oxidase A)
- MCOLN1 (mucolipin TRP cation channel 1)
- MGP (matrix Gla protein)
- MOK (MOK protein kinase)
- NMU (neuromedin U)
- PLAAT3 (phospholipase A and acyltransferase 3)
- PLS3 (plastin 3)
- POLR2E (RNA polymerase II, I and III subunit E)
- PRKAR2B (protein kinase cAMP-dependent type II regulatory subunit beta)
- QPCT (glutaminyl-peptide cyclotransferase)
- RHOV (ras homolog family member V)
- RPS4Y1 (ribosomal protein S4 Y-linked 1)
- SCNN1A (sodium channel epithelial 1 subunit alpha)
- SERPINE2 (serpin family E member 2)
- SKP1 (S-phase kinase associated protein 1)
- SORT1 (sortilin 1)
- SPARC (secreted protein acidic and cysteine rich)
- SRPX (sushi repeat containing protein X-linked)
- SRSF6 (serine and arginine rich splicing factor 6)
- STAT3 (signal transducer and activator of transcription 3)
- STT3A (STT3 oligosaccharyltransferase complex catalytic subunit A)
- TLR4 (toll like receptor 4)
- TMSB15A (thymosin beta 15A)
- TNC (tenascin C)
- VAT1 (vesicle amine transport 1)
- YWHAZ (tyrosine 3-monooxygenase/tryptophan 5-monooxygenase activation protein zeta)

Down-regulated or lower (93):
ADM ADRB2 AKR1C1 ARID4B ARID5B ASF1A AURKA BAG3 BAMBI BASP1 BHLHE40 CCNF CD200 CDC42EP3 CDCA4 CDKN1B CEBPA CEBPB CHERP CHI3L1 CHST2 CITED2 COIL CX3CR1 CXCL12
DDX28 DENND1B DNAJB1 DUSP4 EIF5 ESR1 FASTKD5 FBXL14 FEM1B FLRT3 FOXO3 FZD7 GABPB1 GATA3 GPRC5A GRWD1 HSPH1 IER5 ITPR1 JADE2 KAT6B KLHL9 KYNU LTF MAT2A
MED17 MIEF1 NCK1 NET1 NKG7 NRIP1 PLAGL2 PLEK PPP1R3C PRNP PRR15L PTGDS PTGER4 RBM15 RIOX1 RPP38 S100A8 S100A9 SCD SESN1 SGK1 SLC30A1 SLC38A2 SMG8 SOX4
SPATA2 SRGN SUV39H1 TBC1D9 TBP TFAP2A TFAP2B TIPARP TMEM70 TOB1 TRIB3 TSC22D2 TSKU UGDH WEE1 WNT5A XBP1 ZFP36L2

Set: LJP005 MCF7 3H-PF-431396-10
